Organism: Homo sapiens
Source: Enrichr library RNAseq Automatic GEO Signatures Human
Set type: genes differentially expressed between conditions of a GEO RNA-seq study

Up-regulated or higher (250):
A2ML1, ACAT2, ADAM28, ADH1C, AGR2, AHSA1, AIFM1, AKR1A1, ALB, ALDH1A3, ALDH3B2, ANG, ANKRD22, APMAP, ARG1, ARHGAP10, ARHGAP8, ASRGL1, ATF3, ATOX1, ATP8B1, BAMBI, BLNK, BRI3, BTG2,
BTN3A1, BTN3A2, BTN3A3, C2orf72, C6orf120, C9orf152, CALR, CANT1, CCDC117, CCND1, CDC42SE1, CDKN1A, CEMIP2, CGN, CHIC1, CIB1, CLEC7A, CLTA, COL4A2, CPNE1, CRADD, CREB3L4, CTSA, DBI, DCTN3,
DCUN1D3, DDIT3, DICER1, DIO3, DNAJB1, DNAJB9, DUS2, DUSP1, DUSP16, DUSP2, DUSP3, DYNLRB1, EDEM2, EFNA1, EIF2B5, ERG28, FDFT1, FDPS, FERMT3, FICD, FNIP2, FRAT2, GAGE1, GATB, GATM,
GCG, GDF15, GGT1, GGTLC3, GLTP, GLYATL1, GNPDA1, GOLPH3L, GOT2, GPR137B, GPR157, GYG1, H1-0, H2AJ, HADHB, HERPUD1, HIF1AN, HMGCS2, HNRNPC, HNRNPCP1, HPR, HSPA1B, HSPA8, HSPB1, IDH2,
IDH3B, IGFBP3, IGSF5, IMPDH1, INPP4B, IRF1, IRF6, JMJD6, JPT1, KCNU1, KCTD20, KRT10-AS1, KRT18, LAMA1, LCMT1, LCP1, LIPH, LMBR1L, LRFN2, LRRC36, LRTOMT, LTAP1, LYSMD1, MANF, MED18,
MED8, MEIS1, MGST2, MMP7, MPZL3, MRPL24, MRPL58, MT1X, MTLN, MTMR9, MYDGF, NAIF1, NANS, NDUFA2, NDUFB9, NECTIN4, NEU1, NME1, NOS3, NOX5, NPC1, NR1H3, NRBP1, NUPR1, OAZ1,
OVGP1, OXSM, PABPC4, PAFAH2, PAK1, PAN2, PDCD2L, PDHA1, PLAAT4, PLAGL2, POLR3GL, PPIH, PPM1H, PPP1R15A, PPP4C, PPT2, PREB, PRR15L, PSMD4, PTCD1, PTTG1, PUDP, RASA3, RBBP8NL, RDH10,
RHOB, RHOV, ROMO1, RP1-130H16.18, RP11-466H18.1, RPS12, RPS28, RPUSD3, RTN4IP1, S100A11, SAE1, SAP30BP, SCML2, SDC4, SELENOH, SF3B5, SGMS1, SIPA1L2, SLC17A5, SLC35D2, SLC60A1, SMARCAL1, SMCO4, SMUG1, SNRPC,
SPATA2, SPTLC3, ST3GAL1, STX19, STYXL1, SYBU, SYTL5, TBX10, TENT5C, TGIF1, TGM3, THAP2, THRSP, TLE1, TM4SF1, TM7SF3, TMED9, TMEM258, TMEM42, TMPRSS11E, TNFAIP1, TNFRSF10B, TNFSF10, TNFSF15, TOMM6,
TPRG1L, TRIM68, TRIM69, TRIP10, TRPM8, TSC22D3, TSPAN1, TSPAN15, TSPAN8, TTR, TUBA1B, TXNIP, UBXN1, UGT2B15, UGT2B28, VDAC1, WDR74, XBP1, ZBTB34, ZG16B, ZMAT3, ZNF285, ZNF622, ZNF812P, ZNG1C

Down-regulated or lower (250):
E2F8, UCK1, RTF1, NSUN3, TMEM50B, NBPF15, ALDH5A1, HELLS, RNF152, HIPK3, HIPK1, ARHGEF3, PTGFRN, LRBA, NMNAT2, RCAN3, IPO11, TTC28, SMAD2, IQGAP1, METTL16, SEPTIN5, GNB1, CLIC4, CSPG5,
NDC1, EIF4E3, AKAP8, TGFBR1, LMTK2, POLR3E, MSI1, RBL1, KIF20A, WWC3, AUTS2, ENO2, SMG1, TUB, FAM86B3P, ELF4, GPRC5B, PTPRE, CLSPN, QKI, GPM6B, RTN1, FN1, TMEM179, PKP1,
GLUL, RRM2, BOC, RELN, AIDA, RBM24, AP000769.1, NBEAP1, WHAMM, SEC24A, SNX27, IVNS1ABP, PRIMA1, GOLGA4, XPR1, CHDH, MIER3, SETD7, ADCY1, CPNE2, ZNF28, SBNO1, OSGIN2, YES1, NKX3-1,
OPRK1, FAM169A, ERMARD, SEPTIN3, ZBED4, ETNK2, DSP, NR2C2, HMGN4, RRP1B, NRBP2, B3GALT1, CHST15, CACHD1, TTC3P1, NANP, DHTKD1, PGM5P2, ATF2, BP-2189O9.2, ANO10, EMP2, UHRF1, ASH1L, RGS11,
MICAL2, ATP9A, LGI2, ATP1B1, IDH3A, ZDHHC20, PEG3, DOCK9, STEAP3, SPTLC1, MAP1B, GPRIN1, UBE2G2, IL6ST, NT5DC2, C14orf132, PLEKHN1, SRPK2, SH2B3, TLN1, ATE1, IL10RB, ALCAM, COLEC12, ZNF680,
IQSEC1, GDF11, FAR2P4, CYB5R4, THG1L, RP11-463D19.2, SORL1, PDPR, ITPR3, NOTCH3, THUMPD1, RASSF2, SCAMP1, ADGRG6, WDR76, NDN, PTPN9, RNF144A, BLTP2, PRC1, LUZP1, SLC41A1, FOXO3, TMEM209, SLC2A4,
LRRN1, PANK3, SNX30, SRCIN1, HIP1, ZFHX3, ELOVL7, RAB27A, OGT, MFSD6, SYS1, SEC63, MAGEE1, XRCC2, KIF11, LAMP2, LSM14A, DCLRE1B, DHX40, PJA2, MCM4, MED28, GOLGA8A, ZFYVE9, ERMP1,
TNRC6A, DNMT1, CYP2U1, NRP1, CCNE2, GOLGA8B, NUDT15, TOP1MT, STX2, HECA, ZNRF3, KIF5C, FHOD3, LPCAT1, ANKH, PIGW, HOMER1, GRIK1, SAMD5, TBC1D8B, ZBED10P, SERPINE2, SAR1B, ZNF618, ORC1,
OTULINL, PLEKHM1, USP1, ADRA2A, NPIPB4, SPHK1, ZNF367, HNRNPD, F2R, SRRM1, YWHAH, DYNC2H1, SLC30A4, CHPF, TFF1, ADAM23, PALM, TTC6, AGO4, LRP8, PXYLP1, MAPK11, PTBP3, ALX4, SLC7A2,
FAM231D, SUPT16H, SS18, RELL1, POLD3, STXBP5L, ZFR, SS18L1, CFAP69, HIVEP3, MTPN, NAV1, USP13, ICMT, STRIP2, GARNL3, PABIR2, NEK7, RFPL2, NEB, ZNF37BP, PMEPA1, RNPS1, CASK, UNG

Gene set: Loop 6-Phosphogluoconate Dehydrogenase 6Pgd GSE152254 1
Study: GSE152254
